TAF15 Striatum Knockdown GSE77703
Mus musculus, Enrichr library RNA-Seq Disease Gene and Drug Signatures from GEO

Study: GSE77703
Set type: genes differentially expressed between conditions of a GEO RNA-seq study
Resource: http://www.ncbi.nlm.nih.gov/geo/

Up-regulated or higher (499):
Jcad, 9930111J21Rik2, Abat, Abca1, Abi2, AC149090, Acad9, Actb, Adcyap1r1, Add3, Adora1, Adora2a, Aff4, Ago2, Ago3, Ahi1, Akap11, Akap5, Akap9, Aldoc, Anapc1, Ankrd10, Ankrd12, Ankrd63, Ap1s1,
Aplp1, Arel1, Arf4, Arglu1, Arhgap33, Arhgdib, Arhgef2, Arpc1a, Arpp21, Asic4, Atf7ip, Atosa, Atp2b1, Atp5f1b, Atp5mc3, Atp5mg, Atrx, Atxn2l, AW822252, B2m, B3galt5, Bcl11b, Bod1l, Brd2, Brwd1,
C1qa, C1qb, C1qc, C4b, Cacng4, Calb1, Caly, Cap1, Ca11, Carhsp1, Cbx5, Cbx6, Ccdc88a, Ccnd2, Cd4, Cd47, Cd68, Cd74, Cdk17, Cdkn1a, Celf2, Celf3, Celf5, Cers2, Chd2,
Chd4, Chi3l1, Chrm1, Chst1, Clip4, Clk1, Clk4, Cltc, Cnih2, Cnn3, Cnp, Cnr1, Cnst, Cpd, Cplx2, Csrnp3, Cst3, Ctdsp2, Ctnnb1, Ctsb, Ctss, Cyb5r3, Cyld, Nopchap1, D430019H16Rik,
D5Ertd579e, Dbn1, Dbndd2, Dbp, Dclk1, Dclk2, Dclk3, Ddr1, Ddx5, Ddx6, Dip2b, Dixdc1, Doc2b, Drd1, Ednrb, Eef1a1, Eeig2, Efcab14, Efnb3, Efr3b, Eif3a, Eif4a1, Eif5, Elavl3, Elmod1,
Elovl5, Eml1, Emsy, Eno1, Epb41, Eprs1, Etnk1, Fabp5, Fam171b, Fbxo32, Fchsd2, Fez1, Fgd4, Filip1, Fkbp1a, Flna, Flrt3, Fnbp1l, Fndc5, Foxo1, Foxp1, Foxp2, Fryl, Ftl1, Fubp1,
Gad1, Gad2, Gatad2b, Gfap, Ggnbp2, Glg1, Uba52rt, Gm13722, Gm17131, Gm17132, Mtrnr2l7, GM28048, Gm29216, Gm37515, Gm42669, Gm42785, Gm42927, Gm45038, Gm45062, Gnal, Gnb2, Gnb4, Gng7, Gpatch8, Gpd1,
Gpnmb, Gpr37l1, Gpr83, Gpr88, Gprin3, Grn, Gsk3b, Gsn, Gucy1a1, H2-D1, H3f3a, Hif1a, Hmgn2, Hmox1, Hnrnpa1, Hnrnpdl, Hnrnph1, Hnrnpl, Hnrnpr, Hook3, Hpca, Hrh3, Ide, Ifit1, Ifit3,
Ifit3b, Ifitm3, Igfbp5, Inf2, Ino80d, Inpp5f, Irf9, Ist1, Isyna1, Itgav, Itgb4, Itm2c, Ivns1abp, Jmjd1c, Jph4, Kcnip2, Kcnj10, Kcnj2, Kcnk2, Kdm3a, Kdm5a, Klhl13, Kmt2a, Kmt2c, Kmt2e,
Lag3, Lars2, Leng8, Lgals3bp, Lgi2, Lingo3, Lmo7, Lpl, Lrrc17, Lrrtm1, Luc7l2, Luc7l3, Lyz2, Mag, Maged1, Mapk1, Mapk3, Marcks, Mark2, Mbd6, Mdh1, Mecp2, Meis2, Metap2, Mga,
Mid1, Mn1, Mog, Morf4l1, Mrfap1, Mrtfb, mt-Atp6, mt-Co1, mt-Co2, mt-Co3, mt-Cytb, mt-Nd1, mt-Nd3, mt-Nd4, mt-Nd6, Mtdh, Myrf, Naca, Ndn, Ndufs1, Neo1, Nexn, Nfat5, Nfx1, Nipbl,
Nktr, Nnat, Noct, Nova1, Nr3c1, Nrep, Nrsn2, Nsg2, Nucleolin, Oasl2, Ogt, Onecut2, Oprk1, Osbpl8, Otud7b, Pabpc1, Pacs2, Padi2, Pbrm1, Pbx3, Pcdh17, Pcm1, Pcp4, Pcp4l1, Pde1b,
Pde2a, Pde7b, Pdyn, Pea15a, Penk, Phgdh, Phip, Picalm, Pign, Pld2, Plk2, Plppr4, Pmepa1, Pnisr, Pnma8b, Pogz, Polr2a, Ppp1ca, Ppp1cc, Ppp1r1b, Ppp1r2, Ppp1r7, Ppp2r5a, Prdx1, Prdx2,
Prdx6, Prkacb, Prpf8, Prrc2c, Psmc2, Ptch1, Ptpn5, Ptprz1, Pxdn, Rab3c, Rap1gap, Rapgef6, Rasd2, Rasgrp1, Rasgrp2, Rasl10b, Rbbp6, Rbck1, Rbm25, Rbm3, Rbm39, Rbm5, Rem2, Rgma, Rgs11,
Rgs2, Rgs8, Ric8b, Rnd2, Rnf213, Ro60, Rock1, Rora, Rpl10, Rpl13a, Rpl14, Rpl21, Rpl23, Rpl26, Rpl27a, Rpl3, Rpl6, Rpl7, Rpl7a, Rpl9, Rplp0, Rps11, Rps2, Rps2-ps10, Rps27a,
Rps29, Rps4x, Rps6, Rps8, Rpsa, Rpsa-ps10, Rsf1, Rsrp1, Runx1t1, Rxrg, S100a16, S100pbp, Sall2, Scd1, Scd2, Scg2, Scmh1, Scn3a, Scrn1, Sdc3, Sema6a, Serpina3n, Serpina9, Sesn3, Sez6,
Sf3b1, Sfi1, Sh2d5, Sh3glb2, Sh3rf2, Shisa7, Six3, Skil, Slc12a2, Slc14a1, Slc22a17, Slc25a3, Slc25a5, Slc38a2, Slc39a1, Slc6a6, Slc6a9, Sltm, Smarcd1, Smarcd3, Smpd3, Son, Sox11, Spata13, Speg,
Spp1, Srebf1, Srp72, Srpk1, Srrm1, Srrm2, Srsf1, Srsf11, Srsf2, Srsf3, Srsf6, St8sia2, St8sia3, Stat1, Stat3, Strip2, Strn, Sub1, Sun2, Sv2c, Syndig1l, Synpr, Syt11, Syt4, Syt5,
Syt6, Tac1, Tardbp, Tax1bp1, Tcaf1, Tcf12, Tcp1, Tet2, Tet3, Tgfa, Thbs3, Thra, Tia1, Tial1, Tln1, Tmcc3, Tmem63a, Tmsb4x, Tnrc6a, Tomm70a, Top1, Traip, Trank1, Trf, Tsc22d1,
Tubb2b, U2surp, Ube3a, Ubn2, Ubr5, Ugt8a, Usp2, Usp28, Usp48, Usp54, Usp9x, Vdac3, Vim, Vldlr, Wipf3, Zbtb20, Zc3h11a, Zcchc12, Zcchc18, Zfp207, Zfp488, Zfp609, Zmym3, Zfp638

Down-regulated or lower (495):
Vxn, 6430548M08Rik, Aak1, Abca2, Ablim2, Abr, Acly, Aco2, Acot7, Acsl6, Actr1b, Ca10, Adam22, Adcy1, Adcy2, Adcy5, Adgrb1, Adgrb2, Adgrl1, Agap1, Agap2, Agap3, Agpat3, Ahcyl1, Aldoa,
Amph, Ank2, Ank3, Anks1b, Ap2a1, Ap2a2, Ap2m1, Apba2, Apbb1, Apc, Aplp2, Apod, Apoe, App, Arc, Arf3, Arhgap26, Arhgap32, Arhgdia, Arhgef12, Arhgef9, Arnt2, Arpp19, Arrb1, Nat8l,
Astn1, Atp1a1, Atp1a3, Atp1b1, Atp2a2, Atp2b2, Atp2b3, Atp2b4, Atp6v0a1, Atp6v0c, Atp6v0e2, Atp6v1b2, Atp9a, Atrn, Atrnl1, B3gat1, Basp1, Bcan, Bcas1, Bcr, Bin1, Bsg, Bsn, Cacna1a, Cacna1e,
Cacna2d1, Cacna2d3, Cacnb3, Cacnb4, Cadm2, Cadm3, Cadps, Calm1, Calm2, Calm3, Camk1d, Camk2a, Camk2b, Camk2g, Camk2n1, Camk4, Camta2, Cap2, Cdc42bpa, Cdip1, Cdk14, Cdk16, Cds2, Celf4, Cep170b,
Chd5, Chgb, Chn1, Cit, Ckb, Clasp2, Cldn11, Clmn, Clstn1, Clstn2, Clstn3, Clu, Cmip, Cntnap2, Cpe, Cplx1, Crtc1, Csmd1, Ctnna2, Ctnnd2, Ctsd, Cx3cl1, Cyfip2, Cyp46a1, Ilrun,
D430041D05Rik, Daam2, Dctn1, Ddn, Dennd5a, Desi1, Dgkb, Dgkz, Disp2, Dlg2, Dlg4, Dlgap1, Dlgap3, Dnajc5, Dner, Dnm1, Dnm3, Dock3, Dpp6, Dpysl2, Dst, Dync1h1, Dynll2, Edil3, Eef1a2,
Eef2, Efhd2, Egr1, Eif4g3, Elmo1, Enc1, Enpp2, Enpp5, Entrep2, Epb41l1, Epb41l2, Epn1, Erc2, Etl4, Exoc6b, Faim2, Fam107a, Fbxl16, Fgf12, Fth1, Fto, Fyco1, Gabbr1, Gabbr2, Gabra1,
Gabrb1, Gabrb3, Gapdh, Gdi1, Ghitm, Git1, Gjc3, Glul, Gm10563, Gm12715, Hectd4, GM20721, Gm45234, Gna12, Gnao1, Gnas, Gnb1, Golgb1, Got1, Got2, Gpm6a, Gpm6b, Gpr158, Gria1, Gria3,
Grik2, Grin1, Grin2a, Grin2b, Grina, Grk2, Hba-a1, Herc1, Herc2, Hivep2, Hk1, Hpcal4, Hs3st4, Hsp90ab1, Hspa8, Ids, Igf2, Inpp4a, Iqsec1, Iqsec2, Iqsec3, Itfg1, Itpr1, Itsn1, Kalrn,
Kazn, Kcna2, Kcnab2, Kcnd2, Kcnh7, Kcnma1, Kcnq2, Kcnq3, Kcnq5, Kif1a, Kif3a, Kif3c, Kif5a, Kif5c, Kifc2, Kirrel3, Kl, Klc1, Large1, Lingo1, Lrp1, Lrp1b, Lsamp, Luzp2, Lynx1,
Macf1, Madd, Magi2, Mal, Map1a, Map1b, Map1lc3b, Map2, Mapk10, Mapk8ip3, Mapt, Mast2, Mbp, Mcoln1, Mef2c, Megf8, Mfn2, Mical2, Mical3, Mobp, Mpped1, Mprip, mt-Nd2, mt-Nd5, Mtpn,
Mycbp2, Myh10, Myo5a, Myt1l, Nalf1, Napb, Nbea, Ncald, Ncam1, Ncdn, Ncoa1, Ndrg2, Ndrg3, Ndrg4, Nefl, Negr1, Nell2, Nf2, Nfasc, Nkain2, Nlgn1, Nlgn2, Nmnat2, Nomo1, Nptn,
Nptx1, Nptxr, Nrcam, Nrxn1, Nrxn2, Nrxn3, Nsf, Nsmf, Ntm, Ntrk2, Ntrk3, Nudt3, Olfm1, Opcml, Osbpl1a, Oxr1, Pacsin1, Pak1, Pbx1, Pcdh7, Pcdh9, Pclo, Pcnx2, Pcsk2, Pde10a,
Pde1a, Pdp1, Pex5l, Pfkp, Pgm2l1, Phactr1, Phyhip, Pip5k1c, Pitpna, Pitpnm1, Pja2, Plcb1, Pld3, Plec, Plp1, Ppm1e, Ppp1r9b, Ppp2r2c, Ppp3ca, Ppp3r1, Prex1, Prkar1b, Prkca, Prkcb, Prkce,
Prkcg, Prnp, Prr18, Prrt2, Psap, Psd3, Ptgds, Ptprd, Ptprn2, Ptprs, Ptprt, Pygb, R3hdm1, R3hdm2, Rab3a, Rab6a, Rab6b, Rap1gap2, Rap1gds1, Rapgef4, Rasgef1a, Rasgrf2, Rbfox3, Rcan2, Rgs4,
Rims1, Rims3, Rnf13, Rnf157, Robo2, Rplp1, Rtn1, Rtn3, Rundc3a, Ryr2, Sbf1, Scamp5, Scn1b, Scn4b, Scn8a, Serinc1, Sez6l, Sh3gl2, Shank1, Shank2, Shank3, Sik3, Sipa1l1, Sirpa, Slc12a5,
Slc17a7, Slc1a2, Slc24a2, Slc24a3, Slc25a23, Slc30a3, Slc4a10, Slc6a11, Slc6a17, Slc8a2, Smarca4, Smim13, Snap25, Snap91, Sncb, Snhg11, Snrpn, Sorbs2, Sorl1, Sort1, Sparcl1, Spock1, Spock2, Sptan1, Sptb,
Sptbn1, Sptbn2, Srcin1, Srgap3, Stmn1, Stmn2, Strbp, Stx1a, Stx1b, Stxbp1, Sult4a1, Sv2b, Sympk, Syn1, Syn2, Syne1, Syngr1, Syp, Syt1, Syt13, Taf15, Tbc1d9, Tcf25, Tcf4, Tenm4,
Tmem132b, Tmem151a, Tmem178b, Tmod2, Tnik, Tnk2, Tnr, Tpi1, Tppp, Trim37, Trim9, Trpm3, Tspan7, Ttc3, Ttc7b, Ttll7, Ttr, Ttyh1, Tuba1a, Tuba1b, Tuba4a, Tubb5, Tubb2a, Tubb3, Tubb4a,
Tubb4b, Ubb, Ubc, Ube2ql1, Unc13a, Unc80, Vamp2, Vat1l, Vps13d, Vsnl1, Wdfy3, Wdr7, Wsb2, Ywhag, Ywhah, Zbtb18, Zfp365, Zmiz2, Zfp106, Zwint
